Organism: Homo sapiens
Source: Enrichr library L1000 Kinase and GPCR Perturbations
Set type: genes differentially expressed after knockdown, knockout, mutation or overexpression of the named gene
Resource: https://clue.io/

Up-regulated or higher (300):
BUB1, TAOK3, TAP2, CYLC1, NEK4, EMILIN2, PSMB9, FLT1, PTGS1, TRPV5, ZC3H7A, ASCL3, KRT83, PML, NOL11, ABCA11P, PIK3CG, PABPC1, SYNJ1, ZNF175, APIP, KDM4D, FAM13C, SNX1, ZNF204P,
EXOC5, HCG4B, SOCS7, TAF5, SLC10A2, RRP8, KIF22, CYP2C8, MC5R, SRRT, KLRA1P, MRPL39, LASP1, SLCO1A2, EIF2AK1, NR1I3, LRRC19, S1PR2, NHEJ1, PDYN, RLBP1, TMEM53, ZNF274, SPAM1, CELA2B,
BPTF, AGBL3, ADAR, BMP3, CD177, TP63, HCG4, THPO, RBPJ, EI24, FABP2, MMP13, ILKAP, PRL, PDCD11, PRSS21, HAT1, CALCR, C8G, CASP4, HNRNPU, EPS15L1, MRPL35, ST7, BRS3,
PON1, SLC4A7, ARMH3, WDR91, XPC, OGFOD3, WDR19, CNTNAP3B, LYZL6, NDST2, MPL, IFNA4, FBXW4, PDK3, MAS1, CHST5, DHX8, GCNT4, SIGMAR1, SELL, CCNJL, DKK4, P4HB, LOC157627, FCER1G,
CYLC2, UNC5C, TWNK, RFC5, MYO1F, ZNF3, OSBP, TUSC3, CGGBP1, GPLD1, SECTM1, GUF1, QTMAN, NPRL2, SHOX, CSNK1G2, RTL10, HERC2P3, WDR73, CASP2, IFIT2, SLC6A16, SLC16A8, TCF25, NKX2-5,
GAD2, NUDT3, MXI1, ATG4B, DDO, FUT4, HNRNPH2, ASPSCR1, UNC45A, DNAJC4, ABCC9, NUFIP1, MTFR1, LONRF3, NOL7, SLC8A1, MAPKAPK5-AS1, NAA40, NKIRAS2, DNPEP, RABGGTB, OAS2, UGDH, DOCK3, RXRG,
GNAO1, ZFY, FGF22, PAIP1, PTMA, TUBA8, S100G, IFI35, FANCA, CRYZL1, EED, ARHGAP5, FAM76A, BCOR, WDR74, SGTA, TRPV6, NR5A1, ECEL1, ZFHX2, ZNF609, ANGPT2, RNF32, GML, THOC2,
CDKL3, DAPP1, RSL1D1, PECR, DYRK1A, PISD, CLPX, H2BC6, ASTN1, PARD6A, HHLA2, PHLPP2, EXTL2, RFPL1S, H2BC13, PLAAT2, OTUD4, APOL2, KATNIP, KATNB1, TACR1, TSBP1, FBXO40, AGGF1, H2BC9,
USP8, HTR1D, ZNF480, COL6A1, PPP4R2, SIGLEC6, PATJ, PLG, MEGF6, GAPDHS, OR2W1, NMT1, URB1, EIF2B1, FAM174C, PRPF40A, SUGP1, BAIAP2L2, ADAT1, CDC25C, IFIH1, EXOSC9, LAGE3, CACNB2, TDRD7,
FHL5, CEP162, SLC10A1, SEC14L5, ANKZF1, PIGP, NPY2R, DENND5B, ABCD4, NOD1, ANGPTL3, RGSL1, RRH, KIAA0509, CSTA, FSHR, PYHIN1, SAFB, FBXL18, KXD1, LHB, RPL19, MGAT4C, EDDM3B, PIK3CA,
IFNA10, NOC4L, MAP3K3, OR12D3, LDHAL6B, RHOQ, OR1E1, OR7E14P, PHF14, HCN4, FASN, FZR1, CCL16, BRD2, UBE2L6, ARHGAP15, ZNF571, CDC5L, RADX, ZBTB39, FARS2, CD68, ZNF146, SLITRK3, WDR70,
CAPZA2, NYX, PFDN6, DDX23, CYP26B1, F13B, C11ORF48, GLUD2, DBF4B, CYB5R4, SIGLEC7, LGR4, TYRP1, RPS13, BAMBI, UBE3A, DCSTAMP, DDX18, CPSF4, CYP7B1, CLUHP3, MASP1, STMN3, KLHL29, GCM1

Down-regulated or lower (300):
ABCC4, ABCC8, ACACB, ACE, ACHE, ACTG2, ACTR2, ADAMTSL4, ADI1, ADIPOQ, ADRA1D, ADRB1, AFDN, AFDN-DT, AFF3, AMELY, AMIGO2, ANXA11, AOC4P, AP4S1, APLNR, ARFGAP1, ASB1, ASIC3, ATP2B1,
ATP2C1, ATP6V0E1, B4GALT3, B9D1, BCL9, BFSP2, BICD2, BMP1, C11orf24, CACNG1, CAMK2G, CD300C, CD9, CD96, CDH7, CFAP46, CHTOP, CIZ1, CLASP1, CLCA2, CLDN9, CNGB3, COL5A3, CRABP2, CSNK1E,
CYCS, CYP11B2, CYP2D6, CYP2W1, CYP4F8, DCBLD2, DENND2A, DESI2, DHRS12, DIPK1A, DNAAF8, DNAH9, DNAJA4, DNAJC11, DNM1, DNTTIP2, DRC4, DSTYK, EBI3, ELP6, ENTPD6, ESRRA, ESRRB, FAM149A, FAM168A,
FGFR2, FLNC, FN1, FOSL2, FOXL1, GABRQ, GBX2, GIPR, GLT8D2, GMEB2, GNAT1, GNAT2, GOLT1B, GP9, GPR107, GPR132, GPR161, GPT, GRHL2, GRM4, GSTT4, GTF2F1, GTPBP3, GZMM, H4C7,
HEY1, HIC1, HMOX2, HNF1B, HOXA3, HOXA7, HOXB3, HOXD9, HTR3B, IFNA2, IL16, IL36R, ITGB1BP1, ITGB5, JAK3, KANK3, KCNC4, KCNG1, KCTD2, KIAA0586, KIF25, KIR2DL1, KIR2DS1, KISS1, KLHL1,
KMT2D, KRT1, LBR, LCAT, LHX5, LINC01711, LOC220077, LOC440792, LOC92249, LPCAT3, LPP, LRRC1, LRRC20, LRRC75B, MATN2, MAZ, MBD3, MGLL, MIP, MMP11, MMP7, MRPL28, MRPL41, MRPL52, MTMR8,
MTMR9, MXD3, MYH13, NBR2, NCAPH2, NCKAP1, NCR2, NDUFA13, NDUFA8, NEU3, NKX2-8, NOL3, NOVA2, NQO2, NT5C, NT5M, NXN, NXPH4, OAZ3, OBSCN, OGN, OTOF, OXCT1, P2RX6, PANK4,
PARVA, PARVB, PCBP4, PDLIM7, PDX1, PDZD7, PDZRN4, PHAF1, PHLDB1, PICALM, PIGC, PIP5K1C, PKD1, PLEKHH3, PLXNC1, PNPLA2, POLR2J4, POLR3D, POM121, POMT1, POU3F2, POU3F3, PPFIA4, PPIEL, PRB1,
PRCP, PRDX6, PRKD1, PRMT2IP, PRR13, PRR34, PRSS53, PSME4, PTAFR, PTPN1, RAB3IL1, RAB4A, RAB5A, RABAC1, RALGDS, RAN, RBPJL, RHBG, RLIG1, ROS1, RPL14, RPL3L, RRM2, RSPH14, RSPH6A,
RTEL1, SCARA3, SCGB1D2, SCGB2A1, SCIN, SDC1, SDF4, SEMA3E, SEMA6C, SENP7, SGCB, SH3BGR, SINHCAF, SLC10A3, SLC25A20, SLC25A40, SLC35E2B, SLC52A2, SLC7A4, SLC7A6, SLC9A5, SMAD9, SMCO4, SNAPC3, SND1-IT1,
SOCS3, SORBS3, SPAG11A, SPAG7, SPSB1, SRF, SRR, SSNA1, ST8SIA2, ST8SIA4, STAT5B, STK25, STMN1, SUZ12, SYNC, TAAR5, TAS2R13, TBL1Y, TES, TMEM208, TNFAIP2, TNFRSF10D, TNIP3, TP53I3, TRAF1,
TRAF3, TREH, TRIM15, TTC39A, TTLL5, UQCR10, USP27X, VANGL1, VEGFD, VENTX, VPS35, VSX1, WDR43, WT1-AS, WWC3, XPO4, ZBTB43, ZC2HC1C, ZHX3, ZNF253, ZNF324, ZNF335, ZNF668, ZNF79, ZWINT

Gene set: CSNK1A1L knockdown 96h HA1E
